Organism: Homo sapiens
Source: Harmonizome dataset Tahoe Therapeutics Tahoe 100M Perturbation Atlas
Set type: drug perturbation
Association: gene-drug perturbation associations by differential expression of gene following drug perturbation
Measurement: gene expression by RNA-seq

Increased expression (100):
PODXL PALM2AKAP2 BCAR3 BCL2L1 LMO7 FLNB AOPEP MACF1 PDE4D KCNK1 HSD17B2 FOXO1 DOCK5 DST ANKRD28 ARHGAP29 LAMC1 JAG1 RASAL2 TXNIP TSC22D1 DOK5 CRIM1 APP SEPTIN9
DLGAP4 KLF5 TXNRD1 MYH9 AMOTL1 PLAT CDC42BPA SWAP70 CD44 PICALM EZR EXT1 ACTN1 SPTBN1 ARRDC3 MTAP PRRC2C DDX60L DGKD FRMD6 TBC1D8 KRT6A VEGFC MBNL1 SEMA3C
VPS13B MKI67 SLC12A2 THOC2 TJP1 YWHAG SEPTIN11 BARX2 DOCK9 FOXP1 ZSWIM6 CTNNB1 SMCHD1 SPIDR PRKDC ABCA1 DUSP4 CPLANE1 PITPNB TBC1D2 MED15 NPAS2 RNF213 SIK3 ASAP2
NRG1 ARGLU1 DDAH1 IFI44L EFNB2 TBC1D5 FAM107B EFNA5 STAT3 RNF217 BCR DCBLD2 NEK7 IFIT1 SEMA3A PTPN1 LPP HELZ2 PLXNA2 TGFA AKAP12 MMP14 MPRIP MN1 UBAP2L

Decreased expression (100):
GAPDH TIMP3 HSPA5 HSP90B1 TMSB10 LOC112694756 MTSS1 CLU TMSB4X PTMA GNAS RPS6 ABI3BP KRT17 NDRG1 ANXA2 RPS21 STC1 HM13 POTEF RPS13 SLC5A3 PGK1 H1-0 CANX
ENO1 INTS6 S100A10 RPL34 IL1RAPL1 ADAMTS16 RPLP1 AHNAK RPS25 RPL35A PDIA3 S100A2 WASF2 MT2A RPLP2 LMNA RPS19 RPL11 P4HB EFHD2 S100A6 TPT1 EIF2S2 GARS1 LRRFIP1
GOLGA4 ERO1A RPS24 PALLD RPL12 MINDY2 EMP1 RAI14 NAV2 RPL8 FSCN1 RPL27A SH3BGRL3 SQLE ALCAM KIAA1217 RPS16 PKM SERTAD2 FTH1 N4BP2L2 RPL30 RPL19 UBC RPLP0
RPS23 CBFA2T2 SF3B2 RPL37 RAP1B SQSTM1 RPS14 TPM4 RPS8 MARCKS HLA-B RPL23 COPB1 TAF1D S100A4 IRF2BP2 DSTN RPL32 DDX17 CALR ITCH VDAC1 ALDH3A1 PPDPF S100A9

Set: (R)-Verapamil (hydrochloride)_Hs 766T
(R)-Verapamil (hydrochloride) perturbation in Hs 766T cell line (Tahoe Therapeutics)
